GSE129241 4 V 2 VALPROIC ACID HUMAN
Homo sapiens, Enrichr library RummaGEO DrugPerturbations 2025

Study: GSE129241
Set type: genes differentially expressed after treatment with a drug or compound
Resource: https://rummageo.com/

Up-regulated or higher (1045):
A2M, AASDHPPT, ABAT, ABCB1, ABCD3, ABHD10, ABHD17C, ABHD8, ABLIM2, ABLIM3, ACAA1, ACBD5, ACHE, ACSL1, ACSL6, ACTN2, ADAMTS2, ADAP1, ADCK2, ADCY10, ADCY2, ADCY8, ADGRB3, ADGRG2, ADIPOR1,
ADRA1B, ADRA2C, AFAP1L2, AGBL3, AGK, AGPAT3, AHI1, AHRR, AHSA1, AIG1, AKR1B10, AKTIP, ALDH5A1, ALDOC, ALG5, ALKBH5, ALLC, ALPP, AMER2, AMFR, AMH, AMN1, AMPD2, AMY2B, ANKH,
ANKRD24, ANKRD29, ANKRD34A, ANKRD42, ANKRD63, ANKS1B, ANXA6, AOC2, AP3M2, APBA1, APOL2, AQP11, AQP4, ARF1, ARHGAP20, ARHGAP24, ARHGAP26, ARHGAP39, ARHGEF16, ARHGEF3, ARL2BP, ARL8A, ARPP21, ASAH1, ASS1,
ATP1B1, ATP2B4, ATP5MC1, ATP6AP1, ATP6V0A1, ATP6V0B, ATP6V0D1, ATP6V0E2, ATP6V1A, ATP6V1B2, ATP6V1C1, ATP6V1E2, ATP8B3, B3GALNT1, B3GAT3, B4GAT1, BACE1, BAD, BAIAP3, BAMBI, BCO2, BEX4, BEX5, BHLHE41, BICDL1,
BLCAP, BLOC1S2, BMERB1, BPGM, BRINP1, BRINP2, BTBD8, BTN2A1, BTNL9, C11orf87, C12orf76, C15orf61, C1orf162, C1orf216, C1orf52, C1QL2, C1QL4, C22orf42, C8orf34, C9orf78, CALB1, CALB2, CALCB, CALY, CAMK2B,
CAMK2N2, CAMLG, CAMTA1, CARD19, CARMIL2, CBLN1, CBLN2, CBX4, CC2D1A, CCDC112, CCDC149, CCDC167, CCDC181, CCDC184, CCDC30, CCDC85B, CCDC92, CCM2L, CCNA1, CCPG1, CD6, CDC37L1, CDC42, CDC42EP2, CDH10,
CDH18, CDH19, CDK5R2, CDKL2, CDKN2D, CEBPA, CEBPB, CEBPG, CELF4, CEND1, CENPVL1, CENPVL2, CEP126, CEP19, CERS1, CES4A, CFAP107, CFAP20, CFAP221, CFAP43, CFP, CGREF1, CHAC1, CHCHD10, CHCHD2,
CHCHD4, CHD6, CHEK2, CHGB, CHL1, CHMP4B, CHPF, CHPT1, CHRM2, CHRM3, CHRNA2, CHSY3, CHURC1, CIAO2B, CIB1, CIRSR, CISD2, CITED1, CKMT1B, CLDN7, CLTB, CNIH2, CNRIP1, CNTN3, COBL,
COL6A2, COMMD3, COMMD7, COPG1, COPS8, COPZ2, COQ3, COQ4, COX14, COX5A, COX6A1, CPE, CPTP, CPXM2, CRCP, CREB3L1, CREG1, CREG2, CRHR2, CRIP2, CRTAC1, CRY2, CRYAB, CRYL1, CRYM,
CSDC2, CSGALNACT1, CSPG5, CTSL, CTXN2, CXCL16, CXXC5, CYB561D1, CYB5D1, CYCS, CYGB, CYLD, CYP46A1, CYP4V2, DAD1, DAZAP2, DCTN3, DDAH1, DDTL, DDX24, DGCR6L, DHRS2, DIO3, DIRAS2, DKK3,
DLGAP2, DMAP1, DMTN, DNAJA1, DNAJB1, DNAJB2, DNAJB9, DNAJC12, DNAJC3, DNER, DOK4, DOK7, DPCD, DPH3, DPH7, DPM2, DPP6, DPY19L2, DRAP1, DTNA, DTNBP1, DUSP10, DUSP15, DUSP28, DUSP9,
DYNC1I1, EBF4, EBNA1BP2, ECEL1, EEF1AKMT4, EGFL7, EGLN1, EID2B, EIF2B2, EIF4E1B, ELMO1, ELMOD1, ELOVL4, EMC7, ENDOD1, ENDOV, ENOX1, ENTHD1, ENTPD3, EOLA1, EPHA6, EPS8L2, ERAS, ERI3, ERP44,
ESAM, ETNK2, EVL, F12, F8A1, FA2H, FADS6, FAF1, FAM135B, FAM161B, FAM163A, FAM220A, FAM222A, FAM234B, FAM3C, FAM43B, FAM8A1, FBLL1, FBLN5, FBXL15, FBXL17, FBXL2, FBXO2, FBXO9, FBXW7,
FDX2, FEZ2, FGF12, FGF13, FGF17, FITM2, FKBP14, FRRS1L, FRS3, FSTL5, FXYD7, FYCO1, GABARAPL2, GABBR2, GABRA3, GABRA5, GABRG2, GABRQ, GALE, GALNT15, GALNT9, GALNTL6, GALR2, GBP2, GCHFR,
GDF9, GFM1, GINM1, GLIS1, GLS2, GLT8D1, GMNN, GNAI1, GNAZ, GNB5, GNL1, GNPDA1, GOLGA7, GOLGA7B, GOLGA8B, GOLM2, GOLT1A, GORASP1, GOSR2, GPD1L, GPR155, GPR39, GPR50, GPR61, GPR85,
GPRASP1, GPX3, GRIA1, GRIA4, GRIK5, GRIP2, GRM7, GSTM3, GUCA1B, GUK1, H1-2, H2AC25, H2AC4, H2AC6, H2BC21, H2BC26, HABP4, HAP1, HAX1, HBA2, HCN1, HEY1, HINT3, HIVEP3, HLF,
HM13, HMX1, HOXA1, HOXA7, HOXB5, HPCAL1, HPCAL4, HPX, HS6ST3, HSD11B1L, HSF4, HSPA12A, HSPA1B, HSPA4L, HSPA6, HSPA9, HSPB1, HSPB8, HSPH1, HTRA1, ID2, IDH3A, IFT25, IFT43, IGFALS,
IGIP, IGSF22, IL17D, IL18R1, ILKAP, IMP4, INHA, INPP1, INSYN1, ISM2, ITGA3, ITM2C, ITSN2, JAK1, JAKMIP1, JUN, KAZALD1, KCNA3, KCNC4, KCNJ3, KCNK1, KCNK9, KCNS2, KCNT1, KHDC1,
KHK, KIAA0319, KIAA0408, KIDINS220, KIF20B, KIF3A, KIFAP3, KIFC2, KIFC3, KISS1R, KLHDC2, KLHL2, KLHL29, KLK10, KRT10, KRTCAP2, KY, LAMP2, LAMP3, LARP6, LAYN, LDLRAD4, LDOC1, LETMD1, LGALS3BP,
LGALSL, LGI3, LHFPL3, LIMCH1, LIN7B, LIPH, LMCD1, LONRF2, LOX, LRFN5, LRRC43, LRRC7, LRRFIP1, LRRFIP2, LRRTM2, LSM10, LUZP2, LYPD5, LYRM2, LYSMD1, LYSMD2, MAFA, MAGED4, MAGED4B, MAGEH1,
MAGEL2, MAL2, MAP1LC3B, MAP2K1, MAP2K4, MAPK8IP1, MAPK9, MAPRE3, MAPT, MARCHF11, MARCHF9, MATCAP1, MATCAP2, MATK, MBLAC2, MCF2, MCRIP2, MCTS1, MDGA2, MEF2C, MEIS2, MESP1, MFF, MFSD2A, MGAT4A,
MIA, MICAL2, MICOS10, MICOS13, MINDY2, MMAA, MMD2, MMP17, MOAP1, MPC1, MPC2, MPP2, MRFAP1L1, MRPL18, MRPL4, MRPL41, MRPL43, MRPL55, MRPS26, MRPS33, MRPS34, MSANTD4, MT1X, MT2A, MT3,
MTARC2, MTFR1L, MTIF3, MTRES1, MTURN, MUC20, MYBPC1, MYDGF, MYL12B, NAA10, NAA20, NAGK, NALCN, NANOS3, NAP1L2, NAP1L3, NAP1L5, NAPB, NAPG, NAPSA, NCAM2, NCAPH2, NCOA3, NDFIP1, NDN,
NDUFAB1, NDUFAF2, NDUFAF3, NDUFC1, NDUFS6, NEBL, NEFH, NEIL2, NELL1, NEURL1, NFIB, NFIX, NFS1, NGRN, NICOL1, NIPSNAP3B, NIT1, NKAIN2, NKIRAS1, NLRC5, NME5, NOL4, NPAS3, NPDC1, NPIPB8,
NPM2, NPRL2, NPTN, NR5A2, NRSN1, NRTN, NSF, NT5DC3, NTM, NTNG2, NTRK2, NTRK3, NUDT22, NWD2, NXPH1, OAT, OCA2, OCIAD1, ODAD4, OGDHL, OLFM1, OLFM2, OLFM3, OPCML, OPTN,
OST4, OSTF1, OVGP1, OXT, PABPC1L2B, PACSIN1, PALM3, PANX2, PAQR7, PARD6A, PARP6, PAX1, PAXX, PCBP3, PCDH10, PCDH17, PCDHA4, PCP4L1, PCSK2, PDE1B, PDE4B, PDE4D, PDE4DIP, PDGFA, PDHX,
PDZD4, PDZD7, PEA15, PELO, PEX39, PFKP, PGRMC1, PHACTR3, PHLDA3, PHYHIPL, PICK1, PID1, PIGC, PIK3R1, PINK1, PITHD1, PIWIL2, PJA1, PKIB, PLA2G12A, PLAAT3, PLCD4, PLEKHB2, PLEKHD1, PLEKHF1,
PLK5, PLPP2, PLPP6, PLPPR4, PMEPA1, PMM1, PMS2, PMVK, PNMA2, PNMA5, PNMA6A, PNMA6F, PNMA8A, PNMA8B, PNMA8C, PNPLA8, PODXL2, POLR3GL, POMGNT2, POU4F2, PPDPF, PPID, PPM1J, PPM1K, PPP1R12C,
PPP1R3E, PPP2R2C, PPP3CB, PRAF2, PREPL, PRG2, PRKACB, PRKCB, PRKCZ, PRNP, PRPF40B, PRRT4, PSD2, PSMD9, PSME2, PSPN, PTDSS1, PTEN, PTER, PTGER3, PTH1R, PTPRN, PTPRR, PVALB, PXK,
PXYLP1, RAB18, RAB1A, RAB21, RAB24, RAB27B, RAB2A, RAB3A, RAB3C, RAB3IL1, RAB4A, RAB6A, RAB7A, RABAC1, RABGAP1L, RABL2B, RALYL, RAP1GAP, RAP1GDS1, RARB, RARS1, RASD2, RASGRP2, RASL10B, RASSF3,
RBFOX1, RCAN1, RCAN2, RDH13, REEP5, RETREG1, RFK, RGPD5, RGS6, RHEB, RHOB, RHOC, RIMS1, RIN3, RMDN3, RNASEK, RNASET2, RNF113A, RNF128, RNF13, RNF152, RNF19B, RNF6, RNF7, ROPN1L,
RPL10L, RPL23A, RPL36AL, RPP21, RPRM, RPS26, RPS28, RRAGC, RSAD1, RSRP1, RTL8A, RTN1, RUNDC3A, RWDD1, RYR3, S100A9, S100B, SAMTOR, SAP18, SAT2, SATL1, SBDS, SCAMP3, SCD5, SCN3B,
SCTR, SDHAF1, SDHB, SEC11C, SEC14L2, SEPHS2, SERPINE2, SERPINI1, SEZ6, SFRP4, SFXN3, SGK3, SH2D5, SH3BP5, SH3GL3, SH3KBP1, SHE, SHFL, SHH, SHISA4, SKAP1, SKAP2, SLC10A5, SLC12A5, SLC16A14,
SLC16A3, SLC16A6, SLC1A4, SLC1A6, SLC22A17, SLC22A5, SLC24A3, SLC25A12, SLC25A14, SLC25A17, SLC25A23, SLC25A25, SLC25A27, SLC25A28, SLC25A4, SLC27A2, SLC2A13, SLC30A4, SLC35A2, SLC35F1, SLC35F3, SLC35G2, SLC39A3, SLC40A1, SLC43A1,
SLC4A1, SLC4A3, SLC5A2, SLC6A7, SLC7A14, SLC9A7, SLITRK4, SLU7, SMAP1, SMAP2, SMARCD3, SMIM10L2B, SMIM11, SMIM13, SMIM20, SMIM45, SNAP25, SNAP91, SNCA, SNX10, SNX32, SPEF2, SPHKAP, SPNS1, SPOCK1,
SRMS, SRXN1, SSBP4, SSTR1, STAC, STAM2, STAMBPL1, STARD10, STEAP4, STOML1, STUB1, STX1A, STX7, STXBP6, STYK1, SUCLA2, SULT1A3, SURF2, SV2B, SYBU, SYN2, SYNM, SYNPR, SYT16, SYT4,
SYT5, TAC1, TACR1, TACR3, TAF13, TAFA2, TAOK3, TARS1, TBC1D30, TBC1D7, TCEAL1, TCEAL2, TCEAL4, TCEAL6, TCERG1L, TENT4B, TERF2, TEX14, TEX2, TFAP2E, THRA, TIMM17A, TIMP2, TIPRL, TLCD4,
TLE2, TLE5, TM2D1, TM2D2, TM2D3, TMCC3, TMED3, TMED9, TMEFF2, TMEM117, TMEM120A, TMEM130, TMEM145, TMEM14A, TMEM151A, TMEM158, TMEM176B, TMEM196, TMEM229B, TMEM266, TMEM268, TMEM35A, TMEM38A, TMEM45A, TMEM59,
TMEM70, TMEM74B, TMEM81, TMEM9, TMIE, TMOD2, TNFAIP8L2-SCNM1, TNIK, TNNI1, TNR, TOLLIP, TOMM7, TPD52L1, TRADD, TRH, TRIM69, TRIM7, TRNP1, TRPC7, TSC22D3, TSHZ3, TSPAN13, TSPAN4, TSPAN7, TSPEAR,
TSPYL4, TSTD1, TTC13, TTC36, TTC39A, TTC9, TTC9B, TTLL9, TUBA4A, TUBA8, TUFT1, TUNAR, TXNL1, UAP1, UBE2F, UBE2M, UBE2QL1, UCHL5, UFD1, UFM1, UPP1, UTP3, VAMP1, VAPA, VAT1L,
VEGFB, VGF, VPS26B, VSNL1, VSTM2L, VSTM4, VTA1, VWA7, WASF1, WDR25, WDR74, WNT10B, WNT11, WRNIP1, XKR4, XPR1, YBX2, YIF1A, YIPF2, YJEFN3, YPEL3, YWHAH, ZCCHC12, ZDHHC22, ZDHHC23,
ZFAND2A, ZFP2, ZFPL1, ZMAT2, ZNF14, ZNF239, ZNF263, ZNF274, ZNF285, ZNF32, ZNF365, ZNF527, ZNF540, ZNF547, ZNF622, ZNF771, ZNF791, ZNG1E, ZNG1F, ZNHIT2

Down-regulated or lower (231):
SPDYE1, EMX1, SLC38A4, GTSE1, DBX1, WNK4, SLC7A7, TNNI3, JPT2, NOSTRIN, ERVH48-1, SSC4D, STEAP1B, RAD51AP1, SHCBP1, OR4F17, TBX10, DENND2B, FMNL2, HMCN1, C1orf53, NUTM2A, RAB25, TENM3, PAX7,
PLA2G3, TFAP2B, GNAT3, KCNK5, FLVCR2, ZMYND8, KIRREL1, CADPS2, GPER1, ZIC3, B3GNT8, MYH16, INMT, ADM5, DDX17, LIPT2, TRPV4, CHD7, MUSTN1, SOX15, GLYATL1, IGF2BP1, ARRDC2, ADAM33, WDR88,
SLFN12, ZNF648, FAM187A, SPDYE6, GPR75, METTL25, TMPRSS5, ABL1, TUBA3D, SOSTDC1, ADRA2B, APLNR, CDH2, SBK2, SNURF, EHHADH, NTF3, ACOX2, MBNL3, ANO9, IL17RB, CD34, MAP1LC3C, TBX6, SLC16A5,
SPTSSB, MYH7B, LAMC1, RAD9B, HAAO, KRT222, TUBB, ZNF724, SGO1, SRY, PCDHGB2, VTN, TPSG1, LCAT, TXNRD2, HAS2, TACC3, GANAB, AGBL1, PCDHGA11, DHFR, METTL24, SH2D4A, ENPEP, CHURC1-FNTB,
PABPC4L, DAG1, ERMN, OTX1, ZNF367, TNRC6A, DMRT3, CD248, FAM167B, CER1, SLC47A2, TIMELESS, PLA2G12B, PABPC1, PDGFRL, NCAPG2, SHISAL2B, NPY2R, TM6SF2, EDNRA, CCER2, PRRX2, CYYR1, NXPH2, KIF24,
FRRS1, GPR20, C1orf232, CAPN9, ATP6V1B1, KCTD14, COL4A2, SLC5A9, DEPDC4, CLCN1, NEUROG1, AMZ1, B3GNT5, LGALS9, FOXI3, DEPDC1, LOXL4, BHLHA15, TMEM253, SWSAP1, CYSLTR2, GP1BA, GRB7, FOXN4, SPDYE5,
DDIAS, MDFIC, SEPTIN9, SALL2, LRRC15, STON1-GTF2A1L, LIPG, HHIP, CAPN6, AMHR2, MEX3A, KMO, SLC25A35, P2RY2, ZNF837, NUDT8, FGFR1, CYP39A1, HVCN1, VSX1, RFX8, PLBD1, MOV10, ADAMTS14, SNTB1,
FAM90A1, RASL12, TRARG1, UGT3A1, DIAPH3, FOLH1, TBL1Y, SPATA18, BCO1, RCC2, PIK3R3, MRGPRF, VRTN, RAB42, CDC25C, SKA3, TGIF2-RAB5IF, C10orf105, GPAT2, ITGB1BP2, ARHGEF5, PTBP1, LRGUK, SBK3, ETV3L,
AQP6, FABP6, TRIM6-TRIM34, CMTM5, KIF22, ANPEP, E2F8, GLRA1, LPA, LRRC17, ARHGAP11B, SHC1, PCDHGB1, EBLN2, HLA-DOA, TRIM71, AKR7A3, ALPK2, PCDHB12, XKR5, TCF7L1, MAMDC2, NOTCH3, RUMY4, ANKRD1,
DDB1, DIPK1C, TKTL1, MTFR2, HES3, CBX2
